Ishikawa H3B-5942 Standard Care GSE115608 3
Homo sapiens, Enrichr library RNAseq Automatic GEO Signatures Human

Study: GSE115608
Set type: genes differentially expressed between conditions of a GEO RNA-seq study

Up-regulated or higher (250):
KLHL24, JAG1, FBLIM1, CD82, TLCD4, ALDH7A1, ZNF608, PLK2, ARSJ, LGR4, STMN1, SH3BGRL, IRS1, MYL9, ITGB1, FGFR2, COL9A2, ZFP90, KLHDC7A, TMEM59, SEPTIN3, TIMP2, TNC, PPIC, S100A6,
PHF10, MATN2, CLGN, RNF144B, SLC41A2, ASAP2, COL1A1, APAF1, SIGLEC15, LOX, DCHS1, ACSL4, TGFBI, CNTN1, SEZ6L2, IGFBP5, MXRA7, SUSD4, LAMB3, CCN2, CTDSP2, NEDD9, CCPG1, SLC25A29, IL17RD,
LAMC1, ARNT2, CTSB, LRP1, ANKRD34B, CCN1, AFDN, EGFR, GOLGA8J, COL4A5, BMF, H2BC21, TMEM139, GTF2IP4, TAX1BP1, PRSS23, SORT1, PAM, DENND2B, HAPLN3, PLEKHB1, PDE3A, ANXA5, TXNIP, MYO15B,
SYNE1, FOLH1, ZNF117, NOTCH3, IFT80, SLC40A1, IGFBP7, TAGLN, HGSNAT, MMP14, ARAP3, CALCOCO1, RBFOX2, PALLD, MICAL1, COL3A1, PTPRJ, CDH1, DAP, DUSP6, ITGB3, SMARCD3, ITM2C, EFEMP2, ZDHHC20,
MSRB3, TRIB2, CD24, GOLGA8N, CPAMD8, SMOC2, NREP, LAMC2, RASL11B, FBN2, SORL1, NID1, ABCC3, RHBDF1, OPHN1, TMEM106B, CNN3, ITGB8, SEMA3C, RAP1GAP, PODN, IGSF3, ACSF2, SATB1, FBLN7,
ZFP36L1, FCGRT, ZNF83, LRIG3, NPNT, MFGE8, ITGB6, ANGPTL1, FN1, MALL, EGR1, SPRY2, GPCPD1, TMEM50B, COL12A1, SCARB2, FRAS1, APP, KIRREL1, PBX1, AFF1, ANXA3, EMP1, TSPAN7, ZNF84,
HOXA13, SEMA6A, LDLRAD4, FBN3, AGO4, ADGRF1, TTLL3, FBN1, STARD4, KMT5B, SETBP1, TPM1, TSPAN13, DNAJC22, TIA1, SFT2D2, DKK3, MTCL2, OSBPL10, ARID4B, RGL3, PROM1, TUBA1A, CD47, PELI1,
FZD7, TSPAN2, PLXNB1, PRTFDC1, PARP6, SAT1, LRATD2, MYOF, HMGA2, C1QTNF3, ITM2B, LTBP1, ZNF704, NFATC4, FBLN5, MRC2, ZNF224, EZR, TSPAN1, SOX4, FKBP9, VCAN, PRR36, LGR5, TSPOAP1,
MALT1, TMEM98, ATP9A, PTPN21, CBX5, LAMB1, PBXIP1, TRIM2, TNS2, LGALS1, NAIP, NTNG1, SENP7, SIAE, CAST, PCDHB11, CMTM6, IRAK4, ZNF26, SPRY1, SMIM14, GPR161, ATP1A1, SBK1, ZBTB4,
FSTL1, GOLM2, ZNF511-PRAP1, MFAP2, LTBP3, TNFRSF19, CYBRD1, ASAP3, PMEPA1, CBLB, NR1D2, MDK, RBMS2, STAT2, CGNL1, ATP2B4, LIMK2, CLDN1, NOXA1, PLEKHG2, TP53INP1, SLC14A1, POGLUT3, NAV2, MXRA5

Down-regulated or lower (250):
CISH, PFN1, KCNJ5, RPL13A, RPL27A, CDC20, NOP16, PARP14, SLC3A2, CCND1, GAS6, EIF4EBP1, HES2, LSP1, COL1A2, NPIPB5, CXCL9, TRAP1, EIF4A1, PRELID1, RPS15, IDO1, HSP90AB1, NDUFA11, RPL12,
PA2G4, DHX37, C1QBP, RPL10A, DHRS3, PGR, DDX21, NPM1, CKB, LONP1, RPL36, EEF2, ARHGDIA, EEF1D, TTLL12, TGFA, CYC1, PFAS, YBX1, RANBP1, RASA3, STC2, SACS, TUFM, MYO1G,
FARSA, EIF4G1, HLA-DOB, SRSF1, QTRT1, RPS3, LAD1, LY75-CD302, MRPS24, CARD10, SAMSN1, ASS1, KAZN, RPLP1, DDIT4, IL4R, CCDC86, RGS1, CCT3, SLC16A3, EEF1B2, RPS5, BCL2A1, THBS1, IFIH1,
ANPEP, RPL8, PSMA7, RPL7A, PEG10, NPM3, PHB1, HSP90AA1, RPS16, VARS1, CD80, SERPINB9, EIF3B, HLA-DQA2, RPL4, PRMT1, RPLP2, SLC7A1, RPS19, FAU, NOP56, ASNS, GPI, CCR7, MRPL12,
RPS10, EBI3, SLC6A6, SMG1, PYCR1, IMPDH2, AHSA1, NHERF1, PPP1R14B, SLC7A11, TCP1, IFIT2, TNFAIP3, AC009022.1, IL10RA, PUS1, WDR3, PPIF, CIITA, NPIPB3, COL6A1, PSMB4, YARS1, PSMC4, TRAF1,
SHMT2, IPO4, QSOX2, AR, NME2, MRPL4, DDX54, RPS23, HSPD1, GREB1, CD86, SLC47A1, ALDOA, TNFRSF25, RPS2, GDPD5, TPI1, PKP3, RPS21, NACA, PSMD3, AHCYL1, CYCS, RAN, RPL28,
MARS1, MIF, OLFM1, NOC2L, RPL23AP42, IFNL2, FSCN1, MRPS34, TKT, HLA-B, MDN1, AFF3, LDHA, LY75, VEGFA, MISP, RPLP0, OAS3, ENO1, EBNA1BP2, MMP17, IFRD2, MYBBP1A, SLC1A5, DEPTOR,
RPS7, FABP5, DOK7, MYC, HSPE1, EIF5A, FBL, BIRC6, PLXDC2, MLPH, ADISSP, BIRC3, RPL29, RPS17, VASN, P2RY10, CAPS, NAP1L4, NME1, POLD2, STIP1, EPB41L2, ALPG, PHB2, NOP14,
RPL13, FKBP4, HSPA9, SMG1P3, DAZAP1, RBBP7, PMEL, MAPKAPK3, TIMM13, ATP5F1B, RPSA, ESPN, CLUH, RPL19, RPL18A, JAG2, SRM, RPL35, IFNL3, RPS12, ISG15, CCL5, PABPC1, APRT, SLC7A5,
HSPA8, STEAP3, NOP2, NHP2, NRTN, NUCLEOLIN, RPL18, EIF3C, IFNL1, CD40, ANO1, CCL19, PSAT1, RRS1, OAZ1, CRLF2, XXBAC-BPG246D15.9, UNKL, MFNG, CCL22, LYAR, RCC1, MRTO4, CCT5, CXCL10
